# Tofacitinib_SW 900

Organism: Homo sapiens
Source: Harmonizome dataset Tahoe Therapeutics Tahoe 100M Perturbation Atlas
Set type: drug perturbation
Association: gene-drug perturbation associations by differential expression of gene following drug perturbation
Measurement: gene expression by RNA-seq

Tofacitinib perturbation in SW 900 cell line (Tahoe Therapeutics)

Increased expression (100):
VCL, KCNMA1, ASPH, GRB10, PLIN2, ENO2, INTS6, TBC1D8, NRG1, ZC3HAV1, ZSWIM6, GPATCH2L, ERRFI1, CADM1, NPAS2, PDLIM5, PHLDA1, TRIO, AKAP12, PRKCA, CLIP2, MBNL1, PRELID2, MRPS6, LTBP1,
GPC6, RAB10, RASAL2, MYOF, SCFD1, ATP2B1, TUFT1, KCNQ5, VIM, HERC4, NXN, CD109, TPI1, ZBTB20, PALLD, SOX9, NR3C1, HMGA1, WDFY2, ZCCHC7, ARIH1, NHS, POTEF, SVIL, SEMA4A,
FOSB, YWHAZ, FNIP1, FHIT, DLG1, SPIRE1, TAS2R14, ABLIM1, DSTN, CPEB2, NR4A2, RAI14, MYO10, NALF1, RCOR1, MBD5, SLC35F3, TTC3, AKAP9, MAML2, MYO1E, GLIS3, RABGEF1, UACA, HIVEP2,
UBASH3B, FERMT2, MGAT5, KIF16B, RAD51B, TFPI, ATF4, ATF6, ATXN1, MAP4K3, SFRP1, HSP90AA1, N4BP2L2, UBAP2, AGPAT4, RABGAP1L, UTRN, VCAN, TTC19, LDHA, BZW1, UPP1, SLC38A2, IRS2, ADIPOR2

Decreased expression (100):
- PTGS2 (prostaglandin-endoperoxide synthase 2)
- NAMPT (nicotinamide phosphoribosyltransferase)
- GAPDH (glyceraldehyde-3-phosphate dehydrogenase)
- HSP90B1 (heat shock protein 90 beta family member 1)
- CYP1B1 (cytochrome P450 family 1 subfamily B member 1)
- UBC (ubiquitin C)
- CXCL8 (C-X-C motif chemokine ligand 8)
- HLA-B (major histocompatibility complex, class I, B)
- HSPA5 (heat shock protein family A (Hsp70) member 5)
- RPS27A (ribosomal protein S27a)
- MT2A (metallothionein 2A)
- POLR2A (RNA polymerase II subunit A)
- HIF1A (hypoxia inducible factor 1 subunit alpha)
- OSMR (oncostatin M receptor)
- PRRC2C (proline rich coiled-coil 2C)
- PTMA (prothymosin alpha)
- IFI16 (interferon gamma inducible protein 16)
- FTH1 (ferritin heavy chain 1)
- SMAD3 (SMAD family member 3)
- CANX (calnexin)
- GPCPD1 (glycerophosphocholine phosphodiesterase 1)
- ITGA1 (integrin subunit alpha 1)
- ITGA2 (integrin subunit alpha 2)
- OGA (O-GlcNAcase)
- SQSTM1 (sequestosome 1)
- APP (amyloid beta precursor protein)
- TXNIP (thioredoxin interacting protein)
- MAP3K5 (mitogen-activated protein kinase kinase kinase 5)
- MCTP2 (multiple C2 and transmembrane domain containing 2)
- SMOX (spermine oxidase)
- NPM1 (nucleophosmin 1)
- ZMYND8 (zinc finger MYND-type containing 8)
- TPT1 (tumor protein, translationally-controlled 1)
- ARL6IP1 (ARL6 interacting reticulophagy regulator 1)
- PELO (pelota mRNA surveillance and ribosome rescue factor)
- SLC25A37 (solute carrier family 25 member 37)
- STAT1 (signal transducer and activator of transcription 1)
- NPC1 (NPC intracellular cholesterol transporter 1)
- PLOD2 (procollagen-lysine,2-oxoglutarate 5-dioxygenase 2)
- IFI6 (interferon alpha inducible protein 6)
- TMEM165 (transmembrane protein 165)
- GBE1 (1,4-alpha-glucan branching enzyme 1)
- RRBP1 (ribosome binding protein 1)
- EEF2 (eukaryotic translation elongation factor 2)
- TXNRD1 (thioredoxin reductase 1)
- CALU (calumenin)
- WDR45B (WD repeat domain 45B)
- IER3 (immediate early response 3)
- KDM3A (lysine demethylase 3A)
- S100A6 (S100 calcium binding protein A6)
- CTNNB1 (catenin beta 1)
- RPL26 (ribosomal protein L26)
- SOX4 (SRY-box transcription factor 4)
- BASP1 (brain abundant membrane attached signal protein 1)
- DDX5 (DEAD-box helicase 5)
- EIF3A (eukaryotic translation initiation factor 3 subunit A)
- EIF2AK2 (eukaryotic translation initiation factor 2 alpha kinase 2)
- ATP2B4 (ATPase plasma membrane Ca2+ transporting 4)
- RBPJ (recombination signal binding protein for immunoglobulin kappa J region)
- HNRNPU (heterogeneous nuclear ribonucleoprotein U)
- ARHGAP35 (Rho GTPase activating protein 35)
- ANKRD28 (ankyrin repeat domain 28)
- RNF213 (ring finger protein 213)
- ACSL4 (acyl-CoA synthetase long chain family member 4)
- PARP14 (poly(ADP-ribose) polymerase family member 14)
- TFPI2 (tissue factor pathway inhibitor 2)
- MYH9 (myosin heavy chain 9)
- UBE2K (ubiquitin conjugating enzyme E2 K)
- EREG (epiregulin)
- NRIP1 (nuclear receptor interacting protein 1)
- SDC4 (syndecan 4)
- FNBP1 (formin binding protein 1)
- PLEKHB2 (pleckstrin homology domain containing B2)
- IFI27 (interferon alpha inducible protein 27)
- NEK7 (NIMA related kinase 7)
- ELL2 (elongation factor for RNA polymerase II 2)
- ABL2 (ABL proto-oncogene 2, non-receptor tyrosine kinase)
- IFI44L (interferon induced protein 44 like)
- ZNF292 (zinc finger protein 292)
- MAP3K2 (mitogen-activated protein kinase kinase kinase 2)
- CAB39 (calcium binding protein 39)
- YME1L1 (YME1 like 1 ATPase)
- ADAR (adenosine deaminase RNA specific)
- TGFBR2 (transforming growth factor beta receptor 2)
- UGCG (UDP-glucose ceramide glucosyltransferase)
- ACTR2 (actin related protein 2)
- TNFRSF10B (TNF receptor superfamily member 10b)
- SLC25A36 (solute carrier family 25 member 36)
- RICTOR (RPTOR independent companion of MTOR complex 2)
- AHNAK (AHNAK nucleoprotein)
- ARHGEF12 (Rho guanine nucleotide exchange factor 12)
- EIF4A1 (eukaryotic translation initiation factor 4A1)
- VEZT (vezatin, adherens junctions transmembrane protein)
- CFB (complement factor B)
- AHR (aryl hydrocarbon receptor)
- YTHDC1 (YTH N6-methyladenosine RNA binding protein C1)
- NPEPPS (aminopeptidase puromycin sensitive)
- SUPT5H (SPT5 homolog, DSIF elongation factor subunit)
- FBXO32 (F-box protein 32)
- DENND5B (DENN domain containing 5B)
